LJP005 MCF10A 3H-CGP-60474-1.11
Homo sapiens, Enrichr library LINCS L1000 Chem Pert

Set type: genes differentially expressed after treatment with a drug or compound
Resource: https://clue.io/

Up-regulated or higher (67):
- AEBP1 (AE binding protein 1)
- ALCAM (activated leukocyte cell adhesion molecule)
- ASAH1 (N-acylsphingosine amidohydrolase 1)
- ATP7A (ATPase copper transporting alpha)
- BCAT1 (branched chain amino acid transaminase 1)
- BCHE (butyrylcholinesterase)
- BLNK (B cell linker)
- CAV1 (caveolin 1)
- CAV2 (caveolin 2)
- CD200 (CD200 molecule)
- CD47 (CD47 molecule)
- CEMIP (cell migration inducing hyaluronidase 1)
- CEP15 (centrosomal protein 15)
- CLIC3 (CLIC family member 3)
- CLIC5 (CLIC family member 5)
- CXCL5 (C-X-C motif chemokine ligand 5)
- ENPP1 (ectonucleotide pyrophosphatase/phosphodiesterase 1)
- EPHA3 (EPH receptor A3)
- FABP4 (fatty acid binding protein 4)
- FCGRT (Fc gamma receptor and transporter)
- FKBP14 (FKBP prolyl isomerase 14)
- GGCT (gamma-glutamylcyclotransferase)
- HLA-DPB1 (major histocompatibility complex, class II, DP beta 1)
- HOXC10 (homeobox C10)
- IDH2 (isocitrate dehydrogenase (NADP(+)) 2)
- IGFBP2 (insulin like growth factor binding protein 2)
- IGL (immunoglobulin lambda locus)
- IL13RA2 (interleukin 13 receptor subunit alpha 2)
- ITGB5 (integrin subunit beta 5)
- LYN (LYN proto-oncogene, Src family tyrosine kinase)
- MAGEA3 (MAGE family member A3)
- MAGEA6 (MAGE family member A6)
- MPV17 (mitochondrial inner membrane protein MPV17)
- MYO1B (myosin IB)
- NGRN (neugrin, neurite outgrowth associated)
- NME4 (NME/NM23 nucleoside diphosphate kinase 4)
- NREP (neuronal regeneration related protein)
- NTM (neurotrimin)
- NTS (neurotensin)
- PHACTR1 (phosphatase and actin regulator 1)
- PKIA (cAMP-dependent protein kinase inhibitor alpha)
- PLS3 (plastin 3)
- PRAME (PRAME nuclear receptor transcriptional regulator)
- PSPH (phosphoserine phosphatase)
- RCN3 (reticulocalbin 3)
- RHOQ (ras homolog family member Q)
- ROBO1 (roundabout guidance receptor 1)
- RRAGD (Ras related GTP binding D)
- RUBCNL (rubicon like autophagy enhancer)
- SDC2 (syndecan 2)
- SERPINA3 (serpin family A member 3)
- SERPINE2 (serpin family E member 2)
- SORD (sorbitol dehydrogenase)
- SPARC (secreted protein acidic and cysteine rich)
- SPG11 (SPG11 vesicle trafficking associated, spatacsin)
- ST3GAL5 (ST3 beta-galactoside alpha-2,3-sialyltransferase 5)
- ST6GALNAC2 (ST6 N-acetylgalactosaminide alpha-2,6-sialyltransferase 2)
- STEAP1 (STEAP family member 1)
- SYNGR1 (synaptogyrin 1)
- TBC1D1 (TBC1 domain family member 1)
- THBS2 (thrombospondin 2)
- TMEM45A (transmembrane protein 45A)
- TNC (tenascin C)
- TRAC (T cell receptor alpha constant)
- TRPM4 (transient receptor potential cation channel subfamily M member 4)
- TSPAN13 (tetraspanin 13)
- WIF1 (Wnt inhibitory factor 1)

Down-regulated or lower (116):
ABL1, ADO, ADRB2, AHR, AQP3, ARHGEF3, ARID4B, ATF3, BTG2, CCN1, CCNF, CD24, CDC25A, CDC42EP4, CDCA4, CDKN1B, CEBPB, CHERP, CITED2, CKS2, CLP1, DDIT4, DNAJB1, DUSP1, DUSP2,
DUSP4, DUSP5, DUSP6, EGR2, EIF5, FASTKD5, FGFR3, FHL2, FOSL1, FZD7, GADD45A, GCH1, GCLC, GTF2B, HES1, HNMT, HOXA5, HSPA6, HSPA8, ID1, IER2, IER3, IER5, IRS2, JADE2,
JUNB, KCTD12, KLF10, KLF4, KLF6, KRT14, LDLR, LGALS1, MAFF, MCL1, MT1E, MYC, NCK1, NET1, NFIL3, NFKBIA, NR4A2, NRIP1, NUP98, PER2, PHLDA1, PLAGL2, PLK2, POLR1C, PTGER4,
RBM15, RGS1, RGS2, RHOF, RNASE1, RNF139, RNF19B, SDC4, SERPINB5, SERPINE1, SERPINI1, SERTAD3, SESN1, SFN, SGK1, SIK1, SLC20A1, SLC30A1, SLC38A2, SOX9, SPP1, SPRED2, SPRY2, STX3, SUV39H1,
TARP, TCF7L2, TIPARP, TM4SF1, TNFAIP3, TOB1, TP53BP2, TSC22D1, USP1, VAV3, WEE1, YTHDF1, ZCCHC2, ZFP36, ZFP36L1, ZFP36L2
